Gene set: CPC006 HA1E 6H-pi 103 hydrochloride-11.1
Species: Homo sapiens
Database: Enrichr library LINCS L1000 Chem Pert
Set type: genes differentially expressed after treatment with a drug or compound
Resource: https://clue.io/

Up-regulated or higher (37):
ACAA2, ADAM17, ADCY3, ADM, ALG12, ANXA2P1, ANXA2P2, ARHGAP19, ATP6V1C1, CA4, CAPN10, CHAC1, COPZ1, DDR2, ENDOU, HDAC6, HK1, IFNA14, IL6ST, INHBE, ITCH, ITGBL1, KRTAP2-4, NPHP4, NR4A3,
NRIP3, PPFIBP2, PPIA, PRAF2, PRR14, PTK2B, SMNDC1, TAX1BP1, TBC1D1, TCF12, TSKU, USP15

Down-regulated or lower (40):
ADH5, AHNAK, AKR1B1, ANGPT1, ANKRD36BP2, ANXA11, AP1M2, AQP1, BCL7A, BCR, BZW1, CADM3, CCND3, CFLAR, CHMP6, CIB2, CLDN7, DOCK6, DRAM1, DTX3, EED, ETV6, FBXL12, FZD8, GAPDH,
GP2, HADHA, HPRT1, HSPH1, IGHM, KLHL21, LDAH, MELK, MNAT1, PHGDH, PRB1, RFX5, RPN1, TRMT5, ZNF586
